# CPC006 U937 6H-uk 356618-10.0

Organism: Homo sapiens
Source: Enrichr library LINCS L1000 Chem Pert
Set type: genes differentially expressed after treatment with a drug or compound
Resource: https://clue.io/

Up-regulated or higher (69):
- STX1A (syntaxin 1A)
- CDC27 (cell division cycle 27)
- IFRD1 (interferon related developmental regulator 1)
- AASS (aminoadipate-semialdehyde synthase)
- CD86 (CD86 molecule)
- GATA3 (GATA binding protein 3)
- ERLIN1 (ER lipid raft associated 1)
- CDC25B (cell division cycle 25B)
- SHTN1 (shootin 1)
- FBLN2 (fibulin 2)
- GPX1 (glutathione peroxidase 1)
- AP2S1 (adaptor related protein complex 2 subunit sigma 1)
- KIAA0319L (KIAA0319 like)
- DCAF10 (DDB1 and CUL4 associated factor 10)
- MT1G (metallothionein 1G)
- ESR1 (estrogen receptor 1)
- ASRGL1 (asparaginase and isoaspartyl peptidase 1)
- CDK10 (cyclin dependent kinase 10)
- KDR (kinase insert domain receptor)
- H2BC14 (H2B clustered histone 14)
- NUDCD3 (NudC domain containing 3)
- NCR3 (natural cytotoxicity triggering receptor 3)
- NPRL2 (NPR2 like, GATOR1 complex subunit)
- MAP2K2 (mitogen-activated protein kinase kinase 2)
- IFNA2 (interferon alpha 2)
- ATP11B (ATPase phospholipid transporting 11B (putative))
- CPNE6 (copine 6)
- AAGAB (alpha and gamma adaptin binding protein)
- BTF3P11 (basic transcription factor 3 pseudogene 11)
- ADRA2C (adrenoceptor alpha 2C)
- LILRB3 (leukocyte immunoglobulin like receptor B3)
- NBR1 (NBR1 autophagy cargo receptor)
- MFNG (MFNG O-fucosylpeptide 3-beta-N-acetylglucosaminyltransferase)
- CAMLG (calcium modulating ligand)
- C14orf93 (chromosome 14 open reading frame 93)
- MTMR7 (myotubularin related protein 7)
- PLS1 (plastin 1)
- IFT81 (intraflagellar transport 81)
- CCDC144A (coiled-coil domain containing 144A)
- AK2 (adenylate kinase 2)
- FGA (fibrinogen alpha chain)
- BMP4 (bone morphogenetic protein 4)
- ELK4 (ETS transcription factor ELK4)
- CDV3 (CDV3 homolog)
- DSP (desmoplakin)
- FOXD3 (forkhead box D3)
- ELAVL4 (ELAV like RNA binding protein 4)
- CELF2 (CUGBP Elav-like family member 2)
- MTF2 (metal response element binding transcription factor 2)
- TIMELESS (timeless circadian regulator)
- SNHG20 (small nucleolar RNA host gene 20)
- TM9SF3 (transmembrane 9 superfamily member 3)
- MEIS3P1 (Meis homeobox 3 pseudogene 1)
- ADH5 (alcohol dehydrogenase 5 (class III), chi polypeptide)
- CCND2 (cyclin D2)
- APEH (acylaminoacyl-peptide hydrolase)
- NKAPD1 (NKAP domain containing 1)
- ECPAS (Ecm29 proteasome adaptor and scaffold)
- CDHR1 (cadherin related family member 1)
- XBP1 (X-box binding protein 1)
- ASAP3 (ArfGAP with SH3 domain, ankyrin repeat and PH domain 3)
- TRAM2 (translocation associated membrane protein 2)
- BIRC2 (baculoviral IAP repeat containing 2)
- NPHP4 (nephrocystin 4)
- ECEL1 (endothelin converting enzyme like 1)
- GRN (granulin precursor)
- CLN5 (CLN5 lysosomal BMP synthase)
- ITSN1 (intersectin 1)
- ULK2 (unc-51 like autophagy activating kinase 2)

Down-regulated or lower (75):
ADAM17, AGL, APBA1, APOE, ARIH1, ATP2A3, ATP6V0A2, BMP10, BSPRY, C1orf35, C6orf62, CCHCR1, CD24, CD7, CDK6, CLDN15, CMPK1, COPS7B, CYP3A43, CYP4A11, CYP51A1, DCPS, DHRS2, DLEC1, DMP1,
DMWD, DNAJC4, DOCK6, DTNA, EDNRA, EPOR, FAM53B, FFAR2, FN1, GABBR2, GCAT, GGCX, GOLGB1, HBS1L, HUS1, ICOS, IDH3A, IGHM, IPO5, KBTBD2, KLHL26, KRT31, LHX1, METRN, MRPL24,
MTCL1, MTMR2, NOTCH1, NPAS1, NQO2, NR3C1, NRCAM, OXSR1, PRB1, PRKACB, RAI14, RBCK1, RGS10, SIGLEC7, SLC14A2, STAT1, SYDE1, TBC1D13, TRMT5, TSPAN6, TXNRD2, XPNPEP2, ZNF768, ZSCAN18, ZSCAN2
